# CDC7 knockdown 96h HT29

Organism: Homo sapiens
Source: Enrichr library L1000 Kinase and GPCR Perturbations
Set type: genes differentially expressed after knockdown, knockout, mutation or overexpression of the named gene
Resource: https://clue.io/

Up-regulated or higher (300):
FSCN2, SPAG11A, LPAL2, GART, MTNR1B, USP22, ZNF274, TIMM17A, NCLN, URB1, ETV3, OR3A2, GPR32, CDR1, RPSA, CXCL2, TREX2, ARHGEF12, HRH2, MMP16, EXTL1, OR2H1, CD160, GPR25, IL17B,
THOC5, AIRE, MEG3, HTR7, PURG, ONECUT1, RNF31, MBL1P, FCGR1A, GBX2, BTF3P11, CCAR2, ACTL7B, SMC4, DRD3, CHRND, APBB2, MAP1A, EGF, TOP3B, RGS12, IMPG1, HTR6, KMT2D, PPIA,
ALOX12B, SIRT4, ANKLE2, SLC16A8, KLHL9, TSR1, TACR1, PRPF31, CLOCK, SPTBN2, SH3PXD2A, KIR3DL1, ESS2, CDH15, ZPR1P1, PLSCR2, PDE6C, ZNF609, RTF1, EPHA5, LY6G6E, SEC61A2, MYL7, ADRA1A, USP32,
PEX5L, ZSCAN5A, KRT84, XYLB, POU3F4, KCTD17, NR5A1, SCAND2P, GPR6, ZNF248, PRDM9, OXT, IGSF9B, MKLN1, OPA3, H1-1, SLC25A14, JAKMIP2, IL36RN, PPP4R2, RPL30, BTBD7, IGF2-AS, PLPPR3, IFNA2,
RPS20, ARIH2, RAD21L1, GCGR, GAD2, ABCC5, MLN, ZSCAN2, PSPN, PCDH11X, ABHD6, P2RX3, GARNL3, LOC145678, ZIM2, ENOX2, ZNF695, LOC100287483, DNTTIP2, FRMD1, CEP152, SMIM14, IDS, TEDAR, VSX1,
MCFD2, PARD6B, PRDM13, MYO3A, ADGRF1, ITGB1, PHYHIP, BRDT, HOXD9, SLC26A1, CRYBB2, LOC100131510, UBE2K, KLF17P1, ZNF749, NTN1, KCNQ4, H2AC4, ADAM22, CAPN11, TIPARP, COL19A1, FAM204A, RNMT, ABCD2,
CDK2, SLC38A7, TRPC5, ZNF41, MYH15, OR7A10, PDE7B, PYY2, MAGEL2, FOXO4, GUF1, H2BC11, E2F2, CHRNA4, LINC01711, HOXD12, LINC01558, HCRTR1, JMJD6, MTOR, RNF6, AVPR2, DUX4L8, SPACA1, EXTL3,
FGF8, BLZF1, MAPK4, OR7E19P, H4C8, AZGP1P1, BRD7P3, OR1F2P, CRYGA, S1PR2, DSCC1, LYPLA2, DLX6, SOX1, SSTR5, ATG4B, MED25, OR7C1, CCDC82, HCN2, FETUB, RPL13A, SPATA1, OPRL1, CLN8,
SMG7-AS1, KCNA4, PCDHGA11, UBTD1, N4BP3, OPN1SW, EEF1A1, RBM26, SPATA31C2, NGB, ZNF696, KRT3, ZKSCAN5, ZNF778, CHRNG, SPATA6L, POLR3D, NDUFAF7, RNLS, BPNT1, TNK2, TRPV4, MSI1, CRYBA4, MTUS2,
TUBB7P, CDK19, ADRB1, SNAP25, SDHB, RBM34, BAP1, CIAO3, RAPSN, TRPC2, DRICH1, SEMA3D, MKRN7P, MTAP, LYPLA2P1, ZNF3, ESPN, NMNAT2, MYT1L, P2RX2, RPS2P45, RPS15, VPS50, DCAF13, TRAPPC10,
KRT36, RPL41, RPS27, C14ORF56, OVOL1, CRYBA1, MOK, OCLM, LILRP2, MKRN3, CLDN14, DNM1, TAAR5, IGHA1, PDZD7, VHL, RYR2, TRIM46, PAPOLB, IFNA1, CRYGC, SLC6A11, HNF1A, ACOXL, SLC22A7,
SPATA31F2P, CLCN5, ACADSB, NFYA, ELOVL6, DOCK5, FOXE3, UBR2, HTR5A, MAP3K13, LZTS1, TMEM97, TNR, MTRF1L, KIF25-AS1, NPC1, ANKRD53, NPVF, FBXW4P1, WDR25, LOC79999, TNNT2, HSD17B10, UBE3A, SIGLEC8

Down-regulated or lower (300):
ACTB, ACTG1, ADAM5, ADCY10, AKIRIN2-AS1, AMELY, ANK1, ANXA2, ARHGAP1, ARHGEF16, ARSD, ASIC4, ATOH1, AURKC, AVPR1B, BCL7C, BLTP1, BLVRA, BMP3, BMP4, BTG4, BTN2A3P, BTNL3, BTNL8, CADM3,
CASP3, CBL, CBX8, CCDC70, CCDC85B, CCL25, CD209, CD226, CD44, CDC20, CDC23, CDH10, CDH9, CEACAM3, CEBPB, CERNA1, CFAP74, CIB2, CIRBP, CLDN11, CNTN5, COL13A1, COX10, CSF2, CT62,
CTAGE1, CYB561, CYLC1, CYP3A4, CZIB, DAB1, DDX10, DDX28, DENND2D, DHX58, DIAPH2-AS1, DKFZP434A062, DNAH3, DNPEP, DRD5, DSCR4, DTNB, DUOX1, ECH1, EEF2KMT, EFCAB14, EIF1, ELK4, ELL, EPHA1,
EXOC7, FABP2, FAM66D, FAM90A1, FBXW4, FER1L4, FLJ20712, GABRG3, GFI1B, GJA9, GLE1, GLP1R, GML, GNPDA1, GPATCH4, GPR12, GPR3, GPR45, GPR50, GRIN2C, GYPB, GYPE, H2BC13, H6PD, HADH,
HDAC6, HECW1, HFE, HMBS, HNF4G, HRH4, HS3ST3B1, HTR1D, IARS2, IFNA10, IFNA14, IFNA16, IFNA4, IFNA7, IFNW1, IL16, IL17A, IL22, IL5RA, ILK, INF2, INTS3, JHY, KIR3DX1, KLHDC2,
KLHL12, KRT32, KRT38, KRT83, KSR1, LOC100130331, LOC100130741, LOC257152, LOC389906, LOC441204, LOC441601, LOC730227, LRRC37BP1, LYZL6, MADCAM1, MAGEB4, MAK, MAP3K19, MAPK8, MAS1, MCM3AP, MEFV, MIA3, MMP20, MNX1,
MOGAT2, MOS, MRPS16, MRPS18C, MSL3, MTMR10, MUTYH, MYCNOS, MYO7B, N4BP2L1, NDUFA2, NDUFAF5, NENF, NEUROD4, NIT1, NLRX1, NOS1, NPAT, NPEPL1, NPHP1, NSD1, NUDT18, NUP85, NXPH4, OGG1,
OPRK1, OR10H3, OR10J1, OR11A1, OR12D2, OR1E1, OR2B2, OR52A1, OR5I1, OR7E24, P2RX6, PADI4, PCDHA9, PCDHB1, PCDHB11, PCDHGA8, PCGF2, PDPR, PFKL, PHF2, PHLDB1, PIP4K2B, PLCB2, PLEKHA6, PLEKHH3,
POU6F1, PPFIBP2, PRDM5, PREX2, PSG1, PSG9, PSKH1, PTPRF, PTPRS, PVT1, QTGAL, QTMAN, RAB30, RAB35, RAB3GAP2, RAD51D, RASGRF1, RAVER2, RECK, REG1CP, RGCC, RGS10, RHAG, RHBG, RMND5B,
RNF122, ROM1, RPL32, RPS14, S100A6, SCCPDH, SCN5A, SDC1, SEZ6L, SH2D3A, SHOX2, SIGLEC5, SIGLEC6, SLC13A3, SLC14A2, SLC22A14, SLC25A30, SLC27A3, SLC28A2, SLC30A5, SLC35A1, SLC5A2, SLC5A7, SLC66A3, SLC6A2,
SLC7A4, SLCO1A2, SPAM1, SPDEF, SPIN2A, SPTA1, SPTBN4, SRC, SSX7, STARD8, SURF1, TAAR3P, TADA2A, TAF6L, TAS2R4, TAS2R7, TAS2R8, TBP, TBX6, TDP1, TFDP1, TIMELESS, TIMM50, TIMM9, TMC7,
TNNI3K, TRADD, TRAP1, TRAV8-3, TRIM10, UBE3C, UCP1, USH2A, VAC14, VWA7, XYLT2, ZDHHC17, ZFPL1, ZFYVE9, ZIC4, ZNF132, ZNF208, ZNF287, ZNF335, ZNF362, ZNF492, ZNF493, ZNF613, ZNF76, ZW10
